# Pentoxifylline_NCI-H23

Organism: Homo sapiens
Source: Harmonizome dataset Tahoe Therapeutics Tahoe 100M Perturbation Atlas
Set type: drug perturbation
Association: gene-drug perturbation associations by differential expression of gene following drug perturbation
Measurement: gene expression by RNA-seq

Pentoxifylline perturbation in NCI-H23 cell line (Tahoe Therapeutics)

Increased expression (100):
- TFPI2 (tissue factor pathway inhibitor 2)
- YBX3 (Y-box binding protein 3)
- GAPDH (glyceraldehyde-3-phosphate dehydrogenase)
- RPS2 (ribosomal protein S2)
- HSPA8 (heat shock protein family A (Hsp70) member 8)
- RPS8 (ribosomal protein S8)
- RPL37A (ribosomal protein L37a)
- RPS29 (ribosomal protein S29)
- RPS12 (ribosomal protein S12)
- MCL1 (MCL1 apoptosis regulator, BCL2 family member)
- KPNA4 (karyopherin subunit alpha 4)
- RPL38 (ribosomal protein L38)
- IFI6 (interferon alpha inducible protein 6)
- EEF1A1 (eukaryotic translation elongation factor 1 alpha 1)
- RPL37 (ribosomal protein L37)
- RPLP1 (ribosomal protein lateral stalk subunit P1)
- HLA-B (major histocompatibility complex, class I, B)
- RPL31 (ribosomal protein L31)
- RPL9 (ribosomal protein L9)
- RPS27 (ribosomal protein S27)
- ELL2 (elongation factor for RNA polymerase II 2)
- RPS19 (ribosomal protein S19)
- RRM2 (ribonucleotide reductase regulatory subunit M2)
- TM4SF1 (transmembrane 4 L six family member 1)
- RPS17 (ribosomal protein S17)
- DDAH1 (dimethylarginine dimethylaminohydrolase 1)
- TPT1 (tumor protein, translationally-controlled 1)
- RTN4 (reticulon 4)
- RPLP2 (ribosomal protein lateral stalk subunit P2)
- RPS10 (ribosomal protein S10)
- RPL35A (ribosomal protein L35a)
- RPL36 (ribosomal protein L36)
- RPS21 (ribosomal protein S21)
- RPL12 (ribosomal protein L12)
- EEF1G (eukaryotic translation elongation factor 1 gamma)
- DDX5 (DEAD-box helicase 5)
- RPL26 (ribosomal protein L26)
- TUBB4B (tubulin beta 4B class IVb)
- ZSWIM6 (zinc finger SWIM-type containing 6)
- TMSB10 (thymosin beta 10)
- GRAMD1B (GRAM domain containing 1B)
- RPL27 (ribosomal protein L27)
- MKI67 (marker of proliferation Ki-67)
- ERRFI1 (ERBB receptor feedback inhibitor 1)
- LOC112694756 (uncharaterized LOC112694756)
- RACK1 (receptor for activated C kinase 1)
- RPS6 (ribosomal protein S6)
- TMEM41B (transmembrane protein 41B)
- MDGA2 (MAM domain containing glycosylphosphatidylinositol anchor 2)
- RPL17-C18orf32 (RPL17-C18orf32 readthrough)
- CTTNBP2NL (CTTNBP2 N-terminal like)
- LUZP1 (leucine zipper protein 1)
- FHL2 (four and a half LIM domains 2)
- WNK1 (WNK lysine deficient protein kinase 1)
- ATP5F1E (ATP synthase F1 subunit epsilon)
- MYL12B (myosin light chain 12B)
- RPS15 (ribosomal protein S15)
- CAMTA1 (calmodulin binding transcription activator 1)
- HNRNPH1 (heterogeneous nuclear ribonucleoprotein H1)
- DNAJA1 (DnaJ heat shock protein family (Hsp40) member A1)
- SMURF2 (SMAD specific E3 ubiquitin protein ligase 2)
- NR4A2 (nuclear receptor subfamily 4 group A member 2)
- RPL4 (ribosomal protein L4)
- NPM1 (nucleophosmin 1)
- MARCHF4 (membrane associated ring-CH-type finger 4)
- AXL (AXL receptor tyrosine kinase)
- RPL34 (ribosomal protein L34)
- PRRC2A (proline rich coiled-coil 2A)
- RPL23 (ribosomal protein L23)
- DOCK5 (dedicator of cytokinesis 5)
- RPS3 (ribosomal protein S3)
- MYPN (myopalladin)
- FTH1 (ferritin heavy chain 1)
- RPL35 (ribosomal protein L35)
- ATP1B3 (ATPase Na+/K+ transporting subunit beta 3)
- MAGEA4 (MAGE family member A4)
- DENR (density regulated re-initiation and release factor)
- SNAP25 (synaptosome associated protein 25)
- RPL11 (ribosomal protein L11)
- PPM1B (protein phosphatase, Mg2+/Mn2+ dependent 1B)
- EIF4G2 (eukaryotic translation initiation factor 4 gamma 2)
- RPS14 (ribosomal protein S14)
- RPS13 (ribosomal protein S13)
- PPME1 (protein phosphatase methylesterase 1)
- ADRM1 (ADRM1 26S proteasome ubiquitin receptor)
- HLA-A (major histocompatibility complex, class I, A)
- RPS23 (ribosomal protein S23)
- PSMA7 (proteasome 20S subunit alpha 7)
- NR4A1 (nuclear receptor subfamily 4 group A member 1)
- KLF7 (KLF transcription factor 7)
- HNRNPA2B1 (heterogeneous nuclear ribonucleoprotein A2/B1)
- DNMBP (dynamin binding protein)
- MDM2 (MDM2 proto-oncogene)
- GADD45A (growth arrest and DNA damage inducible alpha)
- RPS27A (ribosomal protein S27a)
- MYH9 (myosin heavy chain 9)
- VCL (vinculin)
- STAT1 (signal transducer and activator of transcription 1)
- HSPE1 (heat shock protein family E (Hsp10) member 1)
- SNRPB (small nuclear ribonucleoprotein polypeptides B and B1)

Decreased expression (100):
- RAD51B (RAD51 paralog B)
- HSP90B1 (heat shock protein 90 beta family member 1)
- ZCCHC7 (zinc finger CCHC-type containing 7)
- PABPC1 (poly(A) binding protein cytoplasmic 1)
- HSPA5 (heat shock protein family A (Hsp70) member 5)
- ITPR2 (inositol 1,4,5-trisphosphate receptor type 2)
- ASH1L (ASH1 like histone lysine methyltransferase)
- COPA (coat protein complex I subunit alpha)
- CSDE1 (cold shock domain containing E1)
- HSP90AB1 (heat shock protein 90 alpha family class B member 1)
- EXOC4 (exocyst complex component 4)
- IMMP2L (inner mitochondrial membrane peptidase subunit 2)
- RERE (arginine-glutamic acid dipeptide repeats)
- TANC2 (tetratricopeptide repeat, ankyrin repeat and coiled-coil containing 2)
- LRPPRC (leucine rich pentatricopeptide repeat containing)
- ERO1A (endoplasmic reticulum oxidoreductase 1 alpha)
- BBX (BBX high mobility group box domain containing)
- KDM2A (lysine demethylase 2A)
- CANX (calnexin)
- PTK2 (protein tyrosine kinase 2)
- NF1 (neurofibromin 1)
- PHF21A (PHD finger protein 21A)
- EGFR (epidermal growth factor receptor)
- VIM (vimentin)
- ZBTB20 (zinc finger and BTB domain containing 20)
- TAS2R14 (taste 2 receptor member 14)
- ERC1 (ELKS/RAB6-interacting/CAST family member 1)
- EML4 (EMAP like 4)
- BIRC6 (baculoviral IAP repeat containing 6)
- RSF1 (remodeling and spacing factor 1)
- EEF2 (eukaryotic translation elongation factor 2)
- MKLN1 (muskelin 1)
- WASF2 (WASP family member 2)
- CCNL1 (cyclin L1)
- TBC1D5 (TBC1 domain family member 5)
- USP34 (ubiquitin specific peptidase 34)
- AFF3 (ALF transcription elongation factor 3)
- RBPJ (recombination signal binding protein for immunoglobulin kappa J region)
- SBF2 (SET binding factor 2)
- POLR2A (RNA polymerase II subunit A)
- MTHFD1L (methylenetetrahydrofolate dehydrogenase (NADP+ dependent) 1 like)
- RICTOR (RPTOR independent companion of MTOR complex 2)
- ZNF638 (zinc finger protein 638)
- UBE2H (ubiquitin conjugating enzyme E2 H)
- PRKDC (protein kinase, DNA-activated, catalytic subunit)
- NCOA7 (nuclear receptor coactivator 7)
- KMT2A (lysine methyltransferase 2A)
- SENP6 (SUMO specific peptidase 6)
- KCNMA1 (potassium calcium-activated channel subfamily M alpha 1)
- CAMKMT (calmodulin-lysine N-methyltransferase)
- NBEAL1 (neurobeachin like 1)
- PATJ (PATJ crumbs cell polarity complex component)
- SBNO1 (strawberry notch homolog 1)
- KCNQ5 (potassium voltage-gated channel subfamily Q member 5)
- MAP4 (microtubule associated protein 4)
- TNRC6B (trinucleotide repeat containing adaptor 6B)
- BABAM2 (BRISC and BRCA1 A complex member 2)
- BCAS3 (BCAS3 microtubule associated cell migration factor)
- DENND5B (DENN domain containing 5B)
- SMCHD1 (structural maintenance of chromosomes flexible hinge domain containing 1)
- LMAN1 (lectin, mannose binding 1)
- FMNL2 (formin like 2)
- EHBP1 (EH domain binding protein 1)
- HMGA2 (high mobility group AT-hook 2)
- AP3B1 (adaptor related protein complex 3 subunit beta 1)
- EPRS1 (glutamyl-prolyl-tRNA synthetase 1)
- THSD4 (thrombospondin type 1 domain containing 4)
- YWHAE (tyrosine 3-monooxygenase/tryptophan 5-monooxygenase activation protein epsilon)
- RABGAP1L (RAB GTPase activating protein 1 like)
- ZNF292 (zinc finger protein 292)
- BPTF (bromodomain PHD finger transcription factor)
- FAM168A (family with sequence similarity 168 member A)
- AKT3 (AKT serine/threonine kinase 3)
- THADA (THADA armadillo repeat containing)
- TMBIM6 (transmembrane BAX inhibitor motif containing 6)
- SUPT3H (SPT3 homolog, SAGA and STAGA complex component)
- GNAI3 (G protein subunit alpha i3)
- RAB1A (RAB1A, member RAS oncogene family)
- ACTR2 (actin related protein 2)
- ASAP1 (ArfGAP with SH3 domain, ankyrin repeat and PH domain 1)
- PHF20 (PHD finger protein 20)
- ATXN1 (ataxin 1)
- SRBD1 (S1 RNA binding domain 1)
- GARS1 (glycyl-tRNA synthetase 1)
- MON2 (MON2 regulator of endosome-to-Golgi trafficking)
- SND1 (staphylococcal nuclease and tudor domain containing 1)
- CCT4 (chaperonin containing TCP1 subunit 4)
- DARS1 (aspartyl-tRNA synthetase 1)
- WDR70 (WD repeat domain 70)
- ARB2A (ARB2 cotranscriptional regulator A)
- ZMYND8 (zinc finger MYND-type containing 8)
- TOP2A (DNA topoisomerase II alpha)
- EIF4G3 (eukaryotic translation initiation factor 4 gamma 3)
- LDHA (lactate dehydrogenase A)
- FCHSD2 (FCH and double SH3 domains 2)
- DENND1A (DENN domain containing 1A)
- COPB2 (coat protein complex I subunit beta 2)
- ANKRD17 (ankyrin repeat domain 17)
- HELZ (helicase with zinc finger)
- CD2AP (CD2 associated protein)
